Gene set: CRCGN008_HEPG2_24H:E13
Species: Homo sapiens
Database: Harmonizome dataset Carcinogenome Chemical Perturbation Carcinogenicity Signatures
Description: diphenyl-p-phenylenediamine 39.8 um perturbation at 24 h in HEPG2 (Carcinogenome)
Set type: small molecule perturbation
Association: gene-small molecule perturbation associations by differential expression of gene following small molecule perturbation
Measurement: gene expression by L1000 assay

Increased expression (76):
CDPF1 E2F2 ABCC5 INPP1 BZW2 HERC6 CBR1 DYRK3 MLLT11 DNAJB2 CHN1 CNPY3 GPER1 RRS1 NNT CDC25B JADE2 CEP57 MTHFD2 ALAS1 BPHL TRIB3 EIF4EBP1 NUCB2 FAIM
MAP7 ABCB6 CD40 GFOD1 PCK2 GLRX CDC45 VAT1 ADGRG1 DDIT4 TBP GALE KLHL9 MCUR1 COL16A1 IFIT1 EPHA3 CEMIP2 ISG15 MX1 FOXE1 SLC3A2 RAP1GAP PHGDH EZH2
SCRG1 BRD9 CCNA1 PAPSS1 ABHD4 IFI44 PACSIN3 ADH5 SQSTM1 ZNF589 DNAH17 ZNF669 ALDOB GADD45A TMBIM1 OAS2 TARS1 HERC5 SQOR PPIC UAP1L1 OAS3 NANOS3 NDUFS6 TCP11
CASP10

Decreased expression (52):
PKIG, ZDHHC6, CASP7, IARS2, ADI1, DNAJA3, FBXL12, ZW10, HSD17B11, LDHD, HMGCR, HLA-DMA, RFC2, CD320, TARBP1, HMGCS1, RALA, RRP12, ELAC2, FHL2, ALDOC, NR2F6, RNF167, LSM5, TCERG1,
LOC124907782, BNIP3L, PLK1, CCNB1, OXA1L, AZGP1, PCYOX1L, ZNF274, ISOC1, NRIP1, PGAM4, ZNF267, BNIP3, DHX29, XPO7, PNRC2, SOAT2, OXSM, NHLRC2, KCTD9, ALG6, FBXO5, DBF4, AKAP8, DUSP11,
YTHDF2, NKRF
